Compound: AR-A014418
Species: Homo sapiens
Database: DSigDB
Evidence: expression signature from Connectivity Map microarrays

Down in MCF7 cells (8):
PIP4K2B, FBXO9, EIF5, HSPA1A, TXNIP, HSPA1B, SRSF6, SLC7A11

Up in MCF7 cells (2):
GIT2 SENP6

Down in PC3 cells (17):
- ANKRD36B (ankyrin repeat domain 36B)
- CSTF3 (cleavage stimulation factor subunit 3)
- EIF5 (eukaryotic translation initiation factor 5)
- FBXO9 (F-box protein 9)
- GLS (glutaminase)
- HSPA1A (heat shock protein family A (Hsp70) member 1A)
- HSPA1B (heat shock protein family A (Hsp70) member 1B)
- INTS6 (integrator complex subunit 6)
- KMT5B (lysine methyltransferase 5B)
- LOC100507577
- LONP2 (lon peptidase 2, peroxisomal)
- MTCL1 (microtubule crosslinking factor 1)
- PPARG (peroxisome proliferator activated receptor gamma)
- PPP1R10 (protein phosphatase 1 regulatory subunit 10)
- TANK (TRAF family member associated NFKB activator)
- TENM4 (teneurin transmembrane protein 4)
- ZSCAN16 (zinc finger and SCAN domain containing 16)

Up in PC3 cells (20):
ASPH, RUNX1, BMP2K, CYP1B1, LOC100506403, SENP6, ADGRF1, HNRNPD, ABL2, RC3H2, PDS5A, RAD54B, KLHL20, DIDO1, TGM2, NSD3, SON, FSBP, ROR1, IL1RAP
